Organism: Homo sapiens
Source: CM4AI KOLF21J CRISPRi Gene Perturbation Atlas, Harmonizome

Up-regulated genes (202):
KLK15, PNPLA4, SLC6A17, FOXC2, SPEM1, ITGAD, DMRT1, NGB, CYP51A1, DOCK7, TNFRSF9, DUSP10, RAB1B, NME5, ATP5MGL, PCDHA7, ADGRF5, OR3A1, SPINK14, GATA6, DELE1, KCNJ16, CFAP99, MYH1, SLC11A1,
HAS3, TBX22, SLC35B2, RSPO1, NR0B1, GPR85, MAGEB17, HS3ST6, NIFK, GOLGA8G, LGSN, PRR18, TMPRSS7, FAM209B, CACNA1C, GSTA2, MMRN1, TLR8, SPATA31A1, LCNL1, DLK2, MYOG, IL17B, GYG2, ERVV-1,
ERCC6L, MSLN, GCK, CEACAM20, TRIM77, TSSK1B, COA8, HBE1, GJC2, OR56B2, APOF, SPAG8, EPPIN, ELOVL1, PGR, RILP, IGF2, PNMA5, OSTN, ZNF445, IL1R1, SLC16A2, KLHL34, ARHGAP36, ZNF503,
AMER3, AMDHD1, GRXCR2, CRYBA1, SYT15, GSG1L2, CDKN2B, ASPA, GYPB, KASH5, HNRNPA1, CST11, OR7D2, TEX48, KIF19, OR52N2, RCVRN, KLHL33, SCGB3A2, SAMD9, ACP4, OR52A5, PCDHAC2, PLAAT2, SKA1,
OR2AJ1, CAPN15, ZMYND15, FIBIN, ADAMTSL5, KRTAP5-1, PAX9, TCIM, STOML3, CNTN6, CD160, CTXN3, FAM135B, SGCA, HNRNPUL1, UBL4A, SLC46A2, TAS2R5, OOSP1, CIMIP7, DKK2, KCTD20, SREK1IP1, HSBP1, UTS2R,
GOLGA8R, CYP2W1, TMEM156, CRYBB2, CIB3, DNAJC18, FBXW5, AMN, MINK1, FGFR2, MTNR1B, MIGA2, TRIM7, TPD52L2, COL6A5, TRPM8, ASB10, PHYH, PTPN22, LY6G6C, TRMT2B, CLEC5A, GRAPL, DAPP1, TBX1,
ADGRF1, RAET1E, KCNJ15, OR6J1, NLRP5, CCN6, LY6G6D, TCP11, CYP4F22, KRT15, SOAT2, DHX40, RTP4, IL23R, NKX2-4, CIDEC, TYR, GNA15, ZNF526, IFTAP, GNLY, ANKRD34A, TONSL, ZDHHC4, CD226,
CLCA1, EPN2, SCT, KCNE2, ACOXL, ENPP6, COL22A1, DEPDC7, TSPYL5, SLC31A2, PNPLA8, CYBB, ZFYVE16, ZNF804A, SLC13A5, ZNF385D, PGAP4, CYP3A4, ZNF783, CLYBL, KLHL1, CHADL, FRMD7, RNF17, AXDND1,
TBX5, BBS5

Silenced gene: C10orf82
